heroin 5462328 mouse GSE30305 sample 2620
Mus musculus, Enrichr library Drug Perturbations from GEO

Study: GSE30305
Set type: genes differentially expressed after treatment with a drug or compound
Resource: http://www.ncbi.nlm.nih.gov/geo/

Up-regulated or higher (347):
Fam107a, Rtn4r, Crhbp, Usp2, Zc3h15, Cort, Gpr83, Stac2, Ly6e, Klhl40, Trim37, Fhl2, Dkk3, Cadps2, Ccng2, Ly6a, Mtpn, Rtl8b, Erdr1x, Ovol2, Ndfip2, Scmh1, Gal3st3, Septin9, Pgrmc1,
Nrn1, Mas1, Bhlhe22, Ciart, Catsperz, Sfr1, Sstr2, Csrnp1, Atp5f1a, Lmtk3, Rem2, Sgsm2, P2ry12, Ddx3x, Tmem178, Dbndd1, Hba-a1, Ptges3, Mxi1, Ca4, Ptprd, Tuba3b, Dlgap3, Bcl11b, Wfdc2,
Pcbp3, Vapa, Brsk1, Stmn1, Medag, Maf, Ccnd2, Cabp7, Me1, Nptx1, Calr, Hkdc1, Idh3a, Nap1l5, A130001G05Rik, Per1, Dzank1, Klc2, Drd2, Plac8, Mhrt, Hdac6, Pmepa1, Tnnc1, CCL21C,
Hace1, Tmem94, Arcn1, Spin1, Carmil2, Stx1a, Arpc2, Cntfr, Necab3, Nwd2, Ccdc6, Mlip, Tmem203, Jph4, Chst12, Slc39a10, Trappc2b, Col6a1, Pak1, Rwdd4a, Rasl11b, Wnt10a, Junb, Zbtb18, Igsf21,
Dctn1, Xdh, Hspb3, Bhlhe40, Ccl21a, Cck, Rasl10a, Slc16a8, Notch3, Folr1, Lgals3bp, Scaf1, Hs3st2, Slc17a7, Chgb, Syn1, Ndufb9, Alas2, Ltf, Tbr1, Pgm2l1, Btbd10, Palm, Prkcg, Arc,
Fam13a, Ndrg4, 9130024F11Rik, Mpped1, Cirbp, Tbc1d8, Jcad, Arnt2, Dlgap1, Neto1, Ext1, Gsk3a, Mtss2, Mkx, Pkd1, Atp6v1a, Isca1, Gnl2, Pik3r4, Snrnp27, Map2k1, Lrrn2, Cebpb, Frzb, Nr1d1,
Nrgn, Nr4a2, Rasal1, Grin1, Noct, Tmcc2, Dkkl1, Mark4, Cyp46a1, 2300009A05Rik, Sox17, R3hdm4, Erbin, Slc30a3, Snap91, Adcyap1, Phospho1, Ttc9b, Vps26b, Sowahb, Sox18, Wdr6, Tcap, 4732423E21Rik, Ccn2,
Vip, Mapre3, Ttyh3, Prkar1b, Setx, Cntnap5b, Dbp, Dgat2, Cmip, mt-Nd4l, Krt14, Prss35, Myl4, Dusp14, Rapgefl1, Calm2, Cyfip2, Vbp1, Prl, Lcn2, Chchd3, Adgrb1, Slc23a2, Arhgap15, Fscn1,
Hbb-bs, Psmc2, Ghitm, LOC100041504, Hrh3, Doc2a, Cox6c, Tfrc, Tafa1, Epn1, Penk, Prss12, mt-Co2, Cox11, Atp1b1, Kcna5, Olfm2, Ppp1cc, Hes1, Neurod2, Ndufb5, Olfm1, Mink1, Gclc, Camkk1,
Phyhip, Mtmr12, Lrrc10b, Dld, Serpini1, Adgrl4, Eif2s3y, Cnih3, Rfng, Kcnab3, Fam131a, Lingo1, Prrt1, Dnm1, Prmt8, mt-Atp6, Vxn, Chmp5, Jak1, Epop, Pccb, Gata2, Sgk1, Cacng7, Paip2,
Them6, Kcne2, Ncald, Meis2, Syndig1l, Pcmtd2, Pald1, Ap2a1, Myrip, Sel1l3, Inmt, Nbea, Nrarp, Ano2, Drd1, Tomm70a, Cetn2, Rbp4, Ntn5, Ankrd46, Ccl17, Oprk1, Higd1a, Hbb-bt, Ip6k2,
Irf7, Pianp, Edc3, Fam81a, Depp1, Tmem184c, Fezf2, Pls3, Ptprb, Begain, Tppp, Satb1, Rgma, Huwe1, Ak4, R3hdm2, Anxa11, Tuba1a, Atrnl1, Gopc, Grik5, Foxg1, Ptms, Psmd6, Arhgef39,
Ephb6, Dcaf13, Kl, Nckap1, Ipcef1, Sparcl1, Snx3, Defb11, Samtor, Wdr73, Rspo2, Vgf, Mpp2, Efnb2, Coq2, Ttr, Dbpht2, Dema1, Rps6ka4, Nr1d2, Mchr1, Hk1, Evl, Rab26, Fosb,
Coq3, Adam9, Ddn, Tubb4a, Septin5, Rph3a, Prkcb, Hprt1, Rassf3, Psmd14, Skil, Spink8, Herc3, Tshz3, Gbp3, Pcsk9, Rprm, Calml4, Cldn2, Gap43, Ube2ql1, Scrt2

Down-regulated or lower (253):
Il18bp, Bfsp2, Sdf2l1, Anln, Cdc42ep2, Rapgef3, Oxt, H4c11, Nkx2-1, Pspc1, Asgr1, Ret, Ninj2, Emp3, Pantr1, Hspb1, Cd74, Slc27a3, Frs3, Vapb, Zbtb8os, Ecel1, Gal, Hsd11b1, Ptgis,
Avp, Unc5b, Wnt2, Aebp1, C330006P03Rik, 3110021A11Rik, Adcy8, Mvp, Tex2, S100b, Egr2, Sphk1, Tmeff1, Calb2, Agt, Evpl, Mt2, Gpc3, H2bc6, Zxda, Nkx6-2, Npm3-ps1, Cldn5, Ramac, Pdia4,
H2bc7, Faap100, C2, Tubb2b, Gpr68, Gabra3, Bex1, H4c1, Lrp1, Slc13a4, Lin7c, C8b, Hcrt, Tsr3, Hs3st3a1, Slc3a2, Sprr2a1, Hspa5, Lmnb1, Ptgds, Cox7b, Resp18, Omp, Fam177a, Opalin,
Gm4832, Cyp2s1, Spry2, Slc17a6, mt-Nd5, Vat1l, Ptprv, Gal3st4, Eif4ebp1, Nupr1, Pramel39-ps, H4c9, Efnb1, Atp6v1c2, Plac9, Stk32b, Chpf, H1f2, Dynll2, Slc25a4, S100a10, Edf1, H2-Eb1, Gh, Fmc1,
Thbd, H2-Aa, Tfcp2l1, Ccdc190, H1f0, Spp1, Tunar, Igfbp5, Prr7, Dnajb2, S100a6, Rps25, Apoe, Stk32c, Pet100, Pramel27, B9d2, H2ac7, Ndn, Rpl22l1, Lhx8, Apoc1, Bdh2, Bmyc, Dok3,
AI118078, Top2b, Foxa1, Lbhd2, Phyhipl, Ntng1, Cga, Rpl34, Igf2, Rpe65, Metrn, Pam16, Gm7609, Fam180a, Zfp874a, Sugt1, H2bc15, Ranbp3l, Cfp, A330102I10Rik, Xlr4a, Serping1, H2-Ab1, Cd59a, S100a8,
Prkcd, Atp5f1e, Tspyl4, Slc6a12, Fgf10, Neu2, Plin3, Fibcd1, Gbx2, Pfkfb3, Scarf2, Homer2, Mmp14, H2bc11, Klk6, Dcn, Ngb, Fmod, Ngfr, S100a5, Rgs16, Tmie, H2bc14, Cct7, 4933404K08Rik,
Klk8, Zfp1, Ywhaq, Pramel4, Foxc2, H2bc9, Gpx3, Pisd-ps3, Scrg1, Rn18s, Slc6a3, Vps4b, Polr3b, Pdlim2, Meaf6, Irs2, Actb, Dgkk, Itga10, Hmgcs2, Atf5, Gpr17, Bicc1, Rnf166, Insyn1,
St13, Itgb4, Rasd2, Zbtb7c, Frmd7, Gatm, Cryab, Rgs9, H2ac15, Hoxb8, Cdhr1, Slc22a6, Slc47a1, A430034D21Rik, Otof, Gjb2, Amigo2, Gjb6, Ido1, Pisd-ps1, 2900060B14Rik, Sp8, Esyt3, Lims2, Igsf1,
Fhdc1, Hapln2, Tnnt1, Hebp1, Bgn, Emp2, Idi1, C1ql2, Ogn, P2ry1, 4933411G06Rik, H2bc12, Itih2, Slc6a13, Ttyh2, Atf6b, Pmch, Ptpn1, Gal3st1, Agpat3, Zic1, Uaca, Itih3, Insyn2b, Desi1,
Isl1, Tatdn2, Sncg
